Organism: Homo sapiens
Source: Harmonizome dataset LINCS L1000 CMAP Chemical Perturbation Consensus Signatures
Set type: small molecule perturbation
Association: gene-small molecule associations by differential expression of gene following small molecule perturbation
Measurement: gene expression by L1000 assay

Increased expression (232):
UQCR10, S100A13, SIGLEC15, PIN4, CD68, TMCO1, POLR2L, MRPL20, H1-6, CPLX2, DPY19L2P2, CPVL, TXN2, RBX1, SLC14A1, CHN2, DNAJC8, POLR2F, S100A4, ATP5MF, H2BC12, ZBED2, H2BC21, PPIE, STMN1,
SSX7, EIPR1, CIB1, MEA1, GRK3, TRAPPC2L, MAP6D1, ABCB7, IFT46, NDUFA6, MOBP, GNG10, SLC26A4, NPY, STAG3L4, GABRB1, H1-0, MRPL40, ZC4H2, LDB3, ATG10, HOXB13, GLB1L2, ARF3, NDUFB2,
COCH, PHB1, SAMM50, TREM1, ZAP70, ZDHHC4, H2BC3, NIPSNAP2, H1-2, GFOD3P, TSPOAP1, NUP88, ITGAE, CRIP1, MSRB1, NTAN1, COA3, COX11, PPT1, ACKR5, KLHL23, MCM5, HDAC2, CAMKMT, WASF1,
CHKB, TZMP1, SLC9A5, FIS1, CYP2A13, SC5D, BCL2A1, ACVR2B-AS1, LMAN1L, POGLUT1, HDDC2, PIN1, GPR85, ZC2HC1C, PGGHG, OLFM4, CENPM, AQP2, LAMA1, TPM1, ACO1, PDK2, COX8A, TNMD, APRT,
DNPH1, MCM6, TPM2, PDX1, PDSS2, SRF, H2AC6, KPNA5, GGA2, SDR39U1, SMCO4, ZNF37BP, TBL3, COX6B1, LDLRAD4, NUDT1, ADM, IAPP, DRC8, RRP7A, RFPL1S, PPIH, ELOVL1, ATP5MC1, TIMM8A,
SEPTIN7, ATRAID, MKLN1, PSMA4, SNRPD3, TTC12, GINS2, HPCAL4, P4HA1, PANK4, CD6, SMARCD3, PMEPA1, DDT, NDUFB3, LIF, ALK, ACP5, HIF1A, CXCL8, ACOX3, GALNT3, SF3B5, PKDREJ, CD1A,
TRMU, RFPL2, CLPS, TMEM80, SDC2, SYNDIG1, DUSP26, SOBP, VPS35L, ITPA, GRM3, TAGLN, SLC7A10, ANKRD49, COA1, ESR2, QSOX1, ZNF783, NDUFA9, KARS1, CTRB2, SLC25A17, KCNAB1, STK32B, NFE2L2,
CIAO1, TSPO, NBL1, SLC44A4, SNU13, SLIRP, VDAC3, C1orf159, CMC2, GNG4, AGFG1, LPAR1, LGALS8, BCL11B, TECTA, NDUFB1, IDH3B, MPP1, ALG12, NELL1, ELOB, SYNCRIP, LHPP, CMPK1, GSTM3,
LRP5L, POLR2C, OAZ3, TSHR, H2AC14, MLF1, TRPC1, TMEM106B, PICALM, HGSNAT, RNF5, SLCO1C1, CCDC88A, KLHDC4, PPARGC1A, POLR2G, NAA80, CNPPD1, LINC00339, KLK3, ORMDL2, H2BC11, ARPP19, TMEM106C, OPRM1,
IL1B, GPN1, SLC25A4, HES1, PNLIPRP1, FAM162A, MYL6

Decreased expression (213):
FEZ1, PROSER1, XPOT, RNF4, PCK2, CSNK1G1, MINDY2, TRAPPC10, FBXW2, SLC35E2B, TRIM22, RREB1, RCBTB1, MBD1, GPR107, ARHGEF11, CDH5, FNDC3A, CRYBA4, HIPK1, ERBB3, TDO2, HMBOX1, TXNRD1, IER5,
RAP2B, IARS1, ARFGEF1, SET, CARD8, CDV3, ATG13, PCBP1, RBM39, RC3H2, LARP1, ZFHX3, FRYL, SPTBN1, ASCC3, DERL1, DYRK1A, FBXW11, RANBP9, FAM222B, SLC38A2, SOX10, SLC3A2, PTPRZ1, ADH1B,
NIPBL, RHOBTB3, SLC6A2, TSC1, RNF44, SLC6A9, SEL1L, SARS1, ADAM23, OAS2, EIF1, UFM1, PJA2, ITPRID2, FRAT1, TULP4, FMO2, GABBR2, BHMT2, GAB1, DHX38, BORA, UPB1, SEC14L1, AKR1C1,
HSP90AB1, TNFSF4, PSAT1, HP, PRRC1, AUTS2, PRRC2B, PRRG3, LIMD1, STK10, ROCK1, TOMM20, HELZ, POU2F1, TFAP2A, HSPA9, PLXNB3, SUPT20H, CNOT6, WIPI1, EPHB3, SMNDC1, ATP2A2, GSTA1, PFKFB1,
DAG1, C2orf68, TNFRSF17, AKR1C2, SERPINA6, TTPAL, ADAR, ABCA12, UBR5, ZNF609, PELI1, SMR3A, FKTN, DDIT4, IRF9, NRCAM, GORASP2, GFRA3, PLSCR1, EIF4B, EIF5, CEBPG, TCP1, IL33R, RNF31,
ADNP, CSHL1, ZBTB35, MCC, NFE2L1, MKNK2, C4BPA, FUT1, RTCA, SAMHD1, MTFR1, MAPK8, FETUB, ANKS1A, PITPNA, SERPIND1, ELF1, KCNG2, PDZD8, RPL3, ASPA, PPT2, MAST1, TMED5, TARS2,
PIK3CA, IRF4, STX16, IL36RN, HPR, CADM3, FAM168B, MATR3, ZMAT3, RGP1, FOXN3-AS2, ATXN1, PIP4K2A, MAML1, WARS1, F9, XPC, TRIB3, ZC3H13, SNRK, CPB2, LRRC8D, TXNL4B, RNF39, ATP8A2,
ABCB4, CTSD, SFTPC, CSH1, SFTPD, PSMD5, FAM193A, MTHFSD, TRAK1, ITPKB, UBE2D2, CELF1, SRGAP3, SPRY2, BCL2L2, CADPS2, FAM13B, SQSTM1, SCN10A, ZNF550, ITGA6, AANAT, PRMT2IP, HSPA5, CFHR4,
HERC2, CEBPB, KDM2A, CSK, AVL9, ESRRA, FGG, PTCH1, SPANXD, CANX, ZNF516, OR2H1, SIK2

Gene list: BRD-K32049721
